Organism: Homo sapiens
Source: Harmonizome dataset LINCS L1000 CMAP CRISPR Knockout Consensus Signatures
Set type: gene perturbation
Association: gene-gene associations by differential expression of gene A following perturbation of gene B
Measurement: gene expression by L1000 assay

Increased expression (250):
SSBP2, DNAJA3, CXCL10, SPRED2, WDR7, CA2, MAP7, CHI3L1, NUDT9, KRT23, RET, GNAS, FN1, IFIT1, OLFML2A, PELI1, SCGB2A1, BEX4, LCP1, GAL, FABP5, RFTN1, SCGB1D2, SCGB2A2, MX1,
NIBAN1, ADM, ALDH7A1, IFIT3, IFI44, CD36, HSD17B2, HSPA1A, SPRY4, ST6GALNAC5, SPINK2, PXDN, XIC, NEAT1, RAPGEF5, PBX3, LY6E, SOX9, PEG10, CRABP2, THBS2, PPP1R3C, CFB, HK2, KCNS3,
SOX11, TM4SF1, SNAI2, BEX3, REEP1, KRT14, GADD45A, HSPA6, SCG5, ATF3, GBP1, AZGP1, TNFAIP6, IER5, ITPRID2, HMOX1, BHLHE41, PEA15, SUSD4, PLK2, SFRP4, HDAC9, VPS4B, TIMP1, SERPINI1,
OBSL1, KRT17, TWIST1, PLCXD1, ISG15, CHST1, FABP7, SH3BGRL, FOXD1, SHB, SPHK1, TSC22D1, FABP4, MMP9, PHF20, CEBPB, TFPI2, CYB5A, KLK5, NRGN, HLA-C, LMO3, KRT7, RAD23B, CRABP1,
U2AF1, ZNF43, SERPINB5, DDX21, DCLK1, ARMCX1, PPP1R15A, RTN2, MBD2, CST6, VIM, RGL1, RND3, TAP1, USP25, GAREM1, CA12, RAP1GAP2, IPO13, SUPV3L1, CXCL9, S100A8, SCUBE2, RGS16, SLC20A1,
MEN1, IFI6, ERAP1, ARNT2, TMEM158, TXNL1, SPRY1, PGRMC2, COL3A1, TMEM70, HTRA1, ADO, TUBA4A, GALNT7, PITX3, DNAJC12, PLA2G4C, SLCO3A1, PLEKHM1, RIPK2, NCDN, RSAD2, HIRA, HMGCS1, NRIP3,
GREM1, PRSS3, PTK2B, AUTS2, RAB5IF, UBE2L6, CHRNA1, AQP8, ARMCX3, DOCK9, ATP13A3, DPYSL3, CRYAB, FTH1, SWAP70, PLXDC1, SNX7, G0S2, GBE1, FRY, CHAC1, RTN4, MEOX2, TNFSF4, RGS4,
TRIO, SDC2, CMAHP, TFAP2C, CPB1, IDS, PLIN2, CLTB, PLXND1, PLAAT4, EFNA5, HLA-G, ZNF395, SLC43A3, SCPEP1, MAP3K7CL, TGFBI, FGF1, DEPP1, LYN, H2AC6, MGLL, ARF3, COL10A1, NVL,
SPTSSA, NOAZFP, CTSD, DGKZ, CD1E, PIEZO2, GTPBP2, ADGRL2, LOXL1, MGRN1, PDZD2, RTN1, OXTR, MRPS30, EHD2, ESRP1, SEZ6L2, ECM1, EPHB6, FGG, CAMSAP2, DEPTOR, THY1, PPL, CRIP2,
MEIS2, SCNN1B, CYB5R2, DDX60, ZBTB43, GLYR1, GAS1, TXNL4A, MACROH2A1, BANP, PCOLCE, NARS1, CACNA1D, SLC27A6, BCL6, CD52, BCAT2, CLIC5, ENPP1, SCARB2, NT5E, IFI44L, STK38L, PLBD1, TRIM22

Decreased expression (250):
ALDH1A1, S100P, CSGALNACT1, AGR2, RPS4Y1, EIF1AY, BMP4, CXCL1, RNASET2, JPT2, PTCH1, TXLNA, SERPINB6, ALDH3A1, TXNIP, OLFM4, TCN1, CYBA, FERMT1, REG1A, DCXR, SPINT2, FIS1, PALLD, DKK1,
TGM2, NTS, DEFA5, NKG7, CYP3A5, CFD, CDC42SE1, ECI2, REG3A, SORD, GRB14, SLC27A2, CAV2, RNF167, P2RY14, BRCA1, CRYL1, CCL4, LPCAT1, CTSC, ALDH1A2, DEFA6, IL27RA, ANXA3, IGFBP5,
RARRES1, MKI67, SCD, ARG2, PRKCA, KDM5D, PSAT1, ALDH2, RIOX2, SDHAF3, SFN, ALDOB, ARL4A, SUCLG2, MAMLD1, MERTK, LGR4, PIR, MYO5C, CST7, FABP1, BAG2, IFNG, AOC1, CLU,
GPX3, CALB1, ABCG2, DDHD2, RBBP4, MS4A6A, CRYBG3, ALDH9A1, RHOB, AKR1B10, CCNA2, PRF1, LCN2, CETN2, VAMP8, SPINK4, IFITM2, STON1, KDELR3, GZMA, IGFBP2, ENPP2, OSR2, PRDX2, COCH,
DLGAP5, HMGB3, ESD, NUDT4, SLC47A1, ADIRF, CAVIN2, DBF4, MAGEA12, GPX2, PCCA, GCLC, PLK1, EPCAM, SLC39A4, CD2, ACACA, FAXDC2, MSX1, CHKB, NT5DC2, COQ8A, PLN, HOXB6, F2R,
CCNA1, BPGM, CNN1, RAB5C, RCAN1, TKTL1, LTBP1, NFATC3, STXBP2, ABCC3, MMP12, HSD11B2, CTNNB1, LUC7L3, NUSAP1, CCN2, ALDH3A2, GCLM, VEZF1, KLRK1, PTK2, CSTA, CST3, ID4, TMEM106B,
CD320, HS3ST1, GZMB, CARM1, AKAP7, SMS, GPX1, COL4A3, CYFIP2, MS4A4A, SHTN1, ZBTB18, SHCBP1, ACTA2, GALNT11, FBXO5, TMEM176B, PTGIS, MPP1, FOXF1, AOPEP, IGFBP1, ALDH6A1, COQ2, HOXA11,
MAGEA3, TSPAN4, NCAPD3, SLC2A4RG, CARMIL1, NQO1, PAGE4, C1QB, HDAC1, FBXO11, CRISPLD2, CDC20, UGT8, MYRIP, S100A11, COL4A5, CCL20, HLA-F-AS1, ATP8A1, TGFB2, GPR65, KHK, GALNT10, CAV1, PDIA4,
CCNG1, TUBB2A, STAT3, GPR171, UNC119B, RPS5, GIPC2, TBL1X, ODAM, APOC2, EFEMP1, KIF23, WFDC2, KIF18A, PLS1, CES1, KRT20, IL18RAP, ACSM3, ACO1, MFF, CREB3L2, SERPINB9, SLC25A37, TM7SF2,
BIRC5, LLGL2, LAIR2, MAP2K6, PSMB3, BANK1, PI3, LSM2, SGCB, WASHC4, CLCA1, CDCA4, FLNA, IMPDH2, SPRR2B, CLDND1, TGFBR2, B3GNT1, RBPJ, AMZ2, DPY19L1, LGALS13, MXRA7, UBE2S, FAM171A1

Set: CELA2B
chymotrypsin like elastase 2B (NCBI Entrez Gene Database, 51032)
Link: https://ncbi.nlm.nih.gov/gene/51032
